# pioglitazone-7088

Organism: Homo sapiens
Source: Harmonizome dataset CMAP Signatures of Differentially Expressed Genes for Small Molecules
Set type: small molecule perturbation
Association: gene-small molecule associations by differential expression of gene following small molecule perturbation
Measurement: gene expression by microarray

Increased expression (100):
ABCC3 ABHD6 ADCY1 ADM AKR1C1 AKR1C2 ANAPC5 ANGPTL4 AQP3 ARHGAP26 ATP10A ATP13A3 BAG1 BMAL1 CDH7 CHST10 CHST11 COBL COBLL1 DEGS1 DHRS9 DTX4 DUSP1 EDEM3 ELOVL6
EN1 EN2 EPOR FA2H FABP4 GNL3L HBEGF HK2 HMOX1 HS3ST3A1 HTT IFI44L IL11 IL1B JUN KLF11 KLF4 KLF5 LAMA4 LPIN1 MAL MAP4K3 MAST4 MBTD1 METTL1
MYC NBL1 NFE2L3 NRSN2 NSUN5P1 OAS1 PELP1 PHLDA3 PIM1 PLIN2 POMT2 PPARD PPP2R3A PRELID3B PRKCD PRRG4 PTGER2 PTGES PTP4A1 RALGPS2 RBPMS RGS19 RGS4 RHOB RRN3
RRP7A RRP9 SCN9A SDC2 SEMA5A SFN SFT2D2 SH2D2A SIK1 SIM2 SLC19A1 SLC30A1 SMARCA5 SMIM8 SOD2 SORBS1 SPOUT1 STOM TCF3 THBD TMA16 TRIM29 TSPAN12 TUBA3C ZNF426

Decreased expression (99):
- BDNF (brain derived neurotrophic factor)
- BIRC3 (baculoviral IAP repeat containing 3)
- AGPAT4 (1-acylglycerol-3-phosphate O-acyltransferase 4)
- NXPE3 (neurexophilin and PC-esterase domain family member 3)
- PLXNB3 (plexin B3)
- PRSS22 (serine protease 22)
- SMA4
- IKBKE (inhibitor of nuclear factor kappa B kinase subunit epsilon)
- EAF2 (ELL associated factor 2)
- EYA4 (EYA transcriptional coactivator and phosphatase 4)
- TCN1 (transcobalamin 1)
- GATA3 (GATA binding protein 3)
- GRPR (gastrin releasing peptide receptor)
- DYNC1I1 (dynein cytoplasmic 1 intermediate chain 1)
- GPRASP1 (G protein-coupled receptor associated sorting protein 1)
- PSENEN (presenilin enhancer, gamma-secretase subunit)
- TMEM187 (transmembrane protein 187)
- STK16 (serine/threonine kinase 16)
- BCAS3 (BCAS3 microtubule associated cell migration factor)
- MCMBP (minichromosome maintenance complex binding protein)
- RGS2 (regulator of G protein signaling 2)
- RHOBTB2 (Rho related BTB domain containing 2)
- PAIP2B (poly(A) binding protein interacting protein 2B)
- ARHGEF28 (Rho guanine nucleotide exchange factor 28)
- TMEM209 (transmembrane protein 209)
- SCEL (sciellin)
- FBXL15 (F-box and leucine rich repeat protein 15)
- COL5A2 (collagen type V alpha 2 chain)
- HIRA (histone cell cycle regulator)
- NR3C2 (nuclear receptor subfamily 3 group C member 2)
- IRAK4 (interleukin 1 receptor associated kinase 4)
- APH1A (aph-1A gamma-secretase subunit)
- PNRC1 (proline rich nuclear receptor coactivator 1)
- PRR15L (proline rich 15 like)
- CXCL8 (C-X-C motif chemokine ligand 8)
- ZFP30 (ZFP30 zinc finger protein)
- BRIP1 (BRCA1 interacting DNA helicase 1)
- IFIT1 (interferon induced protein with tetratricopeptide repeats 1)
- APH1B (aph-1B gamma-secretase subunit)
- NT5C (5', 3'-nucleotidase, cytosolic)
- BHLHE40 (basic helix-loop-helix family member e40)
- PEX26 (peroxisomal biogenesis factor 26)
- EPB41L2 (erythrocyte membrane protein band 4.1 like 2)
- GOLGA1 (golgin A1)
- ZNF816 (zinc finger protein 816)
- MRPL28 (mitochondrial ribosomal protein L28)
- PLK2 (polo like kinase 2)
- ATP2C2 (ATPase secretory pathway Ca2+ transporting 2)
- KIFC1 (kinesin family member C1)
- C8ORF60
- KLHL12 (kelch like family member 12)
- H1-0 (H1.0 linker histone)
- ARID3B (AT-rich interaction domain 3B)
- SPRY1 (sprouty RTK signaling antagonist 1)
- ZNF248 (zinc finger protein 248)
- TSPAN15 (tetraspanin 15)
- KIF14 (kinesin family member 14)
- PLAU (plasminogen activator, urokinase)
- ASAP1-IT1 (ASAP1 intronic transcript 1)
- ABCA5 (ATP binding cassette subfamily A member 5)
- LINC00597 (long independently transcribed non-coding RNA 597)
- ZNF606 (zinc finger protein 606)
- NEU1 (neuraminidase 1)
- PPARG (peroxisome proliferator activated receptor gamma)
- IL33 (interleukin 33)
- PLAT (plasminogen activator, tissue type)
- FBXO2 (F-box protein 2)
- ZBTB38 (zinc finger and BTB domain containing 38)
- GABBR1 (gamma-aminobutyric acid type B receptor subunit 1)
- ADGRG6 (adhesion G protein-coupled receptor G6)
- PDLIM2 (PDZ and LIM domain 2)
- ARHGEF5 (Rho guanine nucleotide exchange factor 5)
- TCTN2 (tectonic family member 2)
- RCBTB2 (RCC1 and BTB domain containing protein 2)
- YAP1 (Yes1 associated transcriptional regulator)
- SLC31A2 (solute carrier family 31 member 2)
- CCNO (cyclin O)
- DPM2 (dolichyl-phosphate mannosyltransferase subunit 2, regulatory)
- TUBA3D (tubulin alpha 3d)
- LMNB1 (lamin B1)
- EFNA4 (ephrin A4)
- CBS (cystathionine beta-synthase)
- GJC1 (gap junction protein gamma 1)
- CCN1 (cellular communication network factor 1)
- SPIN1 (spindlin 1)
- ZNF767P (zinc finger family member 767, pseudogene)
- BAX (BCL2 associated X, apoptosis regulator)
- TAF15 (TATA-box binding protein associated factor 15)
- ARID5B (AT-rich interaction domain 5B)
- TRIM45 (tripartite motif containing 45)
- RNF19A (ring finger protein 19A, RBR E3 ubiquitin protein ligase)
- ABI3BP (ABI family member 3 binding protein)
- DCLRE1A (DNA cross-link repair 1A)
- H2BC10 (H2B clustered histone 10)
- CCN2 (cellular communication network factor 2)
- PTGFR (prostaglandin F receptor)
- SPANXC (SPANX family member C)
- GMPPB (GDP-mannose pyrophosphorylase B)
- BOLA1 (bolA family member 1)
